Organism: Homo sapiens
Source: Enrichr library LINCS L1000 Chem Pert
Set type: genes differentially expressed after treatment with a drug or compound
Resource: https://clue.io/

Up-regulated or higher (71):
JAK2, L1CAM, DDX28, IDH3A, CMAS, RACGAP1, BIRC5, COL1A1, PREPL, CRBN, NPR2, CCKAR, SEC22B, XBP1, LSM14A, MRPL24, SMYD3, BATF, NCAPD3, ATP2B1, B9D2, PGRMC1, TAF1D, RENBP, TBC1D1,
CDC25B, CUL9, PDK3, CCDC22, EPS15, CYCS, CCL25, DDB2, XIST, EPHX2, NOP14-AS1, ADRA2A, RBCK1, ADH5, EYA2, NR0B2, ARHGEF18, CACNG4, STX1A, DLEC1, BAHCC1, TP53BP1, CACNG5, NR3C1, SORBS3,
AKR1C3, CERS4, P2RY14, LOX, ZNF33B, CYP51A1, IL13RA1, CSNK2A1, LCP1, EP400, HTR5A, IL15, GOLGA1, IL22RA1, EBF2, HLA-DMA, WASHC3, FAM234B, EPHA3, DOCK6, CRISP1

Down-regulated or lower (149):
ABCA12, ABCC1, ABCD1, ABHD2, ACSBG1, ADD3, AKT1, ALDH1B1, ALDH4A1, ALG8, ANXA2P3, APAF1, APOC4, ARID4B, ARPC3, ARTN, ASGR2, ASIC3, ATF7IP, ATP2A3, ATP6V0A1, BAX, BAZ2A, BIN1, BRCA2,
BRD3, C11orf68, C19orf53, C5orf22, CADM3, CALCRL, CALM3, CAMKK2, CAPN2, CAPNS1, CASP2, CBFB, CCDC144A, CCDC88A, CD320, CDC25A, CDK9, CDKL3, CDKN2D, CDX4, CEP350, CEP68, CER1, CERS2, CETN3,
CHIC2, CHRNE, CLASP2, CLCA2, CLCN3, CLIC4, CLK4, CLSTN1, CMA1, CNOT4, CNTFR, COPB2, COPZ2, CORO1A, CTNS, CYP1A1, DBT, DDR1, DHX38, DLK2, DNAJA1, DNTT, DOCK5, DOCK9, DRD3,
DSN1, DTNA, DUSP1, EGFL7, EIF3G, ERBB2, ERC1, ERG, EXT2, FAM163A, FAXDC2, FBN2, FBXO21, FBXO40, FETUB, FLJ11292, FN1, FN3K, FOXG1, FPR1, FRMD4B, GABBR1, GABPB1-IT1, GALR3, GLOD4,
GOLPH3L, GPR161, GRB14, GRIN1, GRK3, GTF3C1, GTF3C3, GZMH, HAO1, HAO2, HAUS6, HECW1, HGF, HNRNPL, HRH3, ICA1, ICAM3, IDS, IFI16, IGSF3, ILRUN, INTS3, ITFG2, JADE2, KDM5A,
KIFBP, MAPRE3, MBNL2, ME2, NFKB2, NIBAN1, NRIP1, NT5DC2, NUP160, NUP210, OXCT1, PAFAH1B1, PLS1, PRKACA, PSMB10, PSME1, RFX5, RUNX1-IT1, SKP1, SLC19A1, SRC, TARBP1, TNFRSF21, TRIB1

Set: CPC004 VCAP 24H-dorsomorphin dihydrochloride-10.0
